enalapril-7026
Homo sapiens, Harmonizome dataset CMAP Signatures of Differentially Expressed Genes for Small Molecules

Set type: small molecule perturbation
Association: gene-small molecule associations by differential expression of gene following small molecule perturbation
Measurement: gene expression by microarray

Increased expression (99):
- PGPEP1 (pyroglutamyl-peptidase I)
- S100A2 (S100 calcium binding protein A2)
- RRBP1 (ribosome binding protein 1)
- JUN (Jun proto-oncogene, AP-1 transcription factor subunit)
- NF2 (NF2, moesin-ezrin-radixin like (MERLIN) tumor suppressor)
- RPLP2 (ribosomal protein lateral stalk subunit P2)
- LIF (LIF interleukin 6 family cytokine)
- ANKZF1 (ankyrin repeat and zinc finger peptidyl tRNA hydrolase 1)
- SLC6A6 (solute carrier family 6 member 6)
- MRTFA (myocardin related transcription factor A)
- SGCD (sarcoglycan delta)
- TXNL4A (thioredoxin like 4A)
- GUCY1B2 (guanylate cyclase 1 soluble subunit beta 2 (pseudogene))
- IL17RA (interleukin 17 receptor A)
- KLF11 (KLF transcription factor 11)
- DCAF1 (DDB1 and CUL4 associated factor 1)
- RAD52 (RAD52 DNA repair protein)
- MNMIP1 (manchette microtubule inner protein 1)
- COL11A2 (collagen type XI alpha 2 chain)
- HOXB7 (homeobox B7)
- G3BP1 (G3BP stress granule assembly factor 1)
- GNE (glucosamine (UDP-N-acetyl)-2-epimerase/N-acetylmannosamine kinase)
- NUMA1 (nuclear mitotic apparatus protein 1)
- IGHM (immunoglobulin heavy constant mu)
- DEPDC5 (DEP domain containing 5, GATOR1 subcomplex subunit)
- TADA3 (transcriptional adaptor 3)
- POFUT1 (protein O-fucosyltransferase 1)
- TFPI (tissue factor pathway inhibitor)
- PADI1 (peptidyl arginine deiminase 1)
- CUZD1 (CUB and zona pellucida like domains 1)
- CCDC69 (coiled-coil domain containing 69)
- NDE1 (nudE neurodevelopment protein 1)
- QTGAL (queuosine-tRNA galactosyltransferase)
- TAPBP (TAP binding protein)
- TRMT9B (tRNA methyltransferase 9B (putative))
- PLAGL1 (PLAG1 like zinc finger 1)
- INTS7 (integrator complex subunit 7)
- ORAI2 (ORAI calcium release-activated calcium modulator 2)
- SEMA3F (semaphorin 3F)
- ZNF484 (zinc finger protein 484)
- ARMCX4 (armadillo repeat containing X-linked 4)
- MTMR2 (myotubularin related protein 2)
- SBNO2 (strawberry notch homolog 2)
- MTMR3 (myotubularin related protein 3)
- C10orf95 (chromosome 10 open reading frame 95)
- KLK5 (kallikrein related peptidase 5)
- EFNB3 (ephrin B3)
- SUPT6H (SPT6 homolog, histone chaperone and transcription elongation factor)
- BIN1 (bridging integrator 1)
- PHEX (phosphate regulating endopeptidase X-linked)
- NMBR (neuromedin B receptor)
- IGHA1 (immunoglobulin heavy constant alpha 1)
- GRB10 (growth factor receptor bound protein 10)
- SEMA3B (semaphorin 3B)
- TOP3B (DNA topoisomerase III beta)
- MRPS18C (mitochondrial ribosomal protein S18C)
- MLX (MAX dimerization protein MLX)
- STC1 (stanniocalcin 1)
- CEP162 (centrosomal protein 162)
- TMPRSS2 (transmembrane serine protease 2)
- MEAK7 (MTOR associated protein MEAK7)
- UTRN (utrophin)
- ZFX (zinc finger protein X-linked)
- SLIT2 (slit guidance ligand 2)
- CAPN10 (calpain 10)
- RXRB (retinoid X receptor beta)
- TMEM63A (transmembrane protein 63A)
- DDX11 (DEAD/H-box helicase 11)
- MCC (MCC regulator of Wnt signaling pathway)
- MCM3AP (minichromosome maintenance complex component 3 associated protein)
- DNAJB12 (DnaJ heat shock protein family (Hsp40) member B12)
- TFPI2 (tissue factor pathway inhibitor 2)
- AHCYL2 (adenosylhomocysteinase like 2)
- CWC25 (CWC25 spliceosome associated protein)
- HEXA (hexosaminidase subunit alpha)
- PLPP3 (phospholipid phosphatase 3)
- PHLDB1 (pleckstrin homology like domain family B member 1)
- SDC3 (syndecan 3)
- AK1 (adenylate kinase 1)
- BBS9 (Bardet-Biedl syndrome 9)
- DLX4 (distal-less homeobox 4)
- CNNM2 (cyclin and CBS domain divalent metal cation transport mediator 2)
- GYG2 (glycogenin 2)
- NXPH4 (neurexophilin 4)
- DNAAF11 (dynein axonemal assembly factor 11)
- COA1 (cytochrome c oxidase assembly factor 1)
- ENTPD4 (ectonucleoside triphosphate diphosphohydrolase 4)
- ARHGEF5 (Rho guanine nucleotide exchange factor 5)
- NDST2 (N-deacetylase and N-sulfotransferase 2)
- VHL (von Hippel-Lindau tumor suppressor)
- SOX4 (SRY-box transcription factor 4)
- SYNE3 (spectrin repeat containing nuclear envelope family member 3)
- OPRPN (opiorphin prepropeptide)
- WLS (Wnt ligand secretion mediator)
- OASL (2'-5'-oligoadenylate synthetase like)
- NR4A1 (nuclear receptor subfamily 4 group A member 1)
- NF1 (neurofibromin 1)
- RNF39 (ring finger protein 39)
- LZTR1 (leucine zipper like post translational regulator 1)

Decreased expression (98):
CENPC MIS18BP1 NBEAL2 ZMAT5 ETAA1 DSE ATP8B2 CTSK CUEDC1 MNX1 HGSNAT USP18 AGPAT3 IRF2BP1 FAM174C HIRA RNF170 RNF123 MT1HL1 ABHD4 TM7SF3 ARMC7 DLEU2 RBL1 MYO1E
NPM3 CHKB DUSP5 CPAP RNF38 RAC3 MAMLD1 IPPK FOSL1 KLF3 BPGM BMP4 RAB5C SPSB1 RHPN1-AS1 CLDND1 NECAB3 PGS1 SLC25A40 MANBA IREB2 ANXA2P3 IQSEC2 C3orf52 ECHDC2
RABGGTA COL4A5 LYPD1 CTC1 LAMB2 CARD8 LINC00115 CGREF1 UBXN6 CEP72 C2CD2 ADPRM NLK P2RX4 TWF2 ZCWPW1 POLR1B RWDD3 MNS1 NECAP2 CLSPN BBS7 CNP NRGN CAMTA2
MACO1 HPS6 IP6K1 CIDEC METTL25B TRPM4 LRRC37A2 SREBF2 DDX43 IL15RA SLC25A22 KAT2B NPL SPOUT1 PTPN13 REPS2 SLC35F6 PCDHA6 RPL13P5 CALCOCO1 DGKD CBR4 ZNF8
